Experiment: NFKB1 KD HUMAN GSE65363 CREEDSID GENE 1558 DOWN
Species: Homo sapiens
Database: ChEA3 benchmark signatures
Content: genes that go down after a single transcription factor is knocked out, knocked down or overexpressed (GEO study)

Genes (286):
ABRACL, ACOD1, ACSM5, ACVR1C, AFAP1L2, AIM2, AKAP3, ALDH7A1, ANKRD29, ANKRD30BP2, ANKRD42, ANKRD45, AP3B2, APLP1, ARHGAP15, ARPC3, AS3MT, ASAP3, ASS1, BAALC, BCHE, BDKRB1, BDKRB2, BEX1, C10orf143,
C1QTNF2, C3, C5, CA2, CACNA2D3, CADM1, CADPS2, CCDC178, CCDC74B, CCL2, CCL20, CCL3, CD2, CD33, CD82, CEP19, CFAP263, CFH, CFHR1, CHRNA7, CHSY3, CIMAP3, CKMT1A, CLEC2B, CLGN,
CNGA3, COX7B, COX7C, CPNE4, CSF3, CSTA, CTBS, CXCL14, CXCL3, CXCL8, CYP4V2, DAAM2, DAW1, DDIT4L, DGAT2, DMRT2, DNAI3, DNAI4, DNALI1, DUSP6, DZIP1, E2F8, EDNRA, EEF1AKMT1, EFEMP1,
EHHADH, ELAVL2, ENPP2, ENPP4, EPHA4, EPHB4, EREG, ESRG, EVI2B, FABP5, FAIM, FAIM2, FAR2P2, FBXO15, FBXW4, FCRLA, FCRLB, FENDRR, FGF14, FHIT, FIBIN, FKBP5, FRMD7, FUOM, FZD7,
GABRG3, GAP43, GBP2, GDAP1L1, GLDC, GLUL, GRAMD1C, GSAP, GTF3C6, GUCY1B1, GYPC, H1-0, H1-2, H2AC14, H2AC16, H2AC17, H2AC18, H2AC19, H2AC7, H2AC8, H2AJ, H2BC10, H2BC12, H2BC12L, H2BC4,
H2BC5, H2BC6, H2BC7, H2BC8, H2BC9, HLA-DPA1, HLA-DQB1, HLA-DRA, HLA-DRB1, HLA-DRB3, HOTAIR, HOXC10, HOXC4, HOXC6, HOXC9, HOXD10, HSD11B1, HSD17B6, ICAM1, ICAM2, IFT57, IGDCC4, IL13RA2, IL1B, IL1R1,
IL6, IRF1, IRX5, ITK, JAKMIP2, KCTD4, KRCC1, KRT222, KRTAP1-5, LACTB2, LHX8, LIF, LIN28B, LINC00400, LINC00467, LINC00622, LINC00856, LINC01082, LPAR1, LRRC34, LRRCC1, LRRN3, LUM, MAD2L1BP, MAGEC1,
MASP1, MATN3, MBNL3, MCTP2, MGAT4B, MMP1, MNS1, MT1M, MYH9, NBEAP1, NFKBIA, NFKBIZ, NMRAL1, NOTCH4, NPEPPS, OLFML2A, PAPSS2, PCSK1, PDPN, PEX11B, PINLYP, PLAC1, PLAU, PLAUR, PLPP3,
PNLIPRP3, POLR3G, POU2F2, PPARG, PREX1, PTGS2, PTPRG-AS1, PTPRN2, PYGL, QPCT, RAB4A, RAMAC, RARRES1, RBKS, RBM20, RELB, RIPOR3, RNF175, RNF180, RP1, RPL39L, RRAD, RTN2, SALL1, SCG5,
SCN3A, SDHC, SEMA3A, SEMA5A, SERPINB2, SERPINI1, SGIP1, SHROOM2, SLAIN1, SLC14A1, SLC16A6, SLC16A9, SLC26A4, SLC39A4, SLC44A3, SLIT2, SMN2, SOD2, SPANXC, SPATA17, SPATA31A1, SPINK13, SRGN, ST3GAL5, ST8SIA5,
STEAP1, STEAP1B, STK26, SYNJ2BP, THBS2, THSD7B, TMEM170B, TMEM171, TMEM71, TMEM98, TMPRSS15, TMSB15A, TNFRSF11B, TNFRSF14, TP53TG3B, TRIM22, TRIM59, TSPAN6, TSPAN7, TTC29, TULP3, VGLL3, YDJC, ZC3HAV1L, ZFPM2,
ZIC2, ZMAT1, ZNF208, ZNF257, ZNF32, ZNF404, ZNF521, ZNF556, ZNF608, ZNF804A, ZNF883
